Organism: Homo sapiens
Source: Enrichr library LINCS L1000 Chem Pert
Set type: genes differentially expressed after treatment with a drug or compound
Resource: https://clue.io/

Up-regulated or higher (101):
CD40, OXCT1, TM9SF3, CRB1, DDX52, NR1H2, MPC2, EP300, PTGDR, EDA, DHRS12, CAPN10, FBRS, ERC2-IT1, TP53BP1, CBLL1, CGA, DTL, ANAPC2, GNAI3, CCR3, ERG28, EBP, EIF3A, CCND2,
CALM1, TMEM258, PTK2B, ITGB5, CEP97, APOC4, SKIC2, BAG4, ADGRG1, CLN3, ICAM3, AGFG2, DYNC1LI2, GAB2, ASGR2, CASKIN2, ADCY3, GPATCH3, C6orf62, MBNL2, MYDGF, NTRK2, FYN, POLG2, CYP2D6,
CACTIN, DRD1, GPER1, OXA1L, CACNA1F, CAPN1, CDO1, CACNA1D, DPM3, ATP6V0E1, HRH3, DPY19L1, ZNF451, ACOX1, ATP5MG, DNAJC6, ADH5, EHD2, FAM163A, CHKB, AFM, CD81, BTF3P11, MELK, ADSL,
IGHM, ANKRD12, APOA1, ALDH6A1, ALDH3B1, HPCAL4, TRIM13, PKP3, ANK1, CCL22, DDB2, HSPH1, INTS9, CCNA2, ANKRD2, FDPS, DMTN, GFPT1, EPS15, RETREG2, BRCA2, CYP1A2, CALD1, C2orf72, BTN3A1,
APOOL

Down-regulated or lower (152):
DYNC1I1, GPR137, BZW1, VCAN, FOXO1, MBD3, CDK17, HDAC6, PHKG2, CEP290, DTNA, CD244, GART, GAD1, DNAI2, CYBB, HTR5A, EXTL3, LINC01565, HGFAC, ACSBG1, EHMT1, CORIN, AGFG1, CNTRL,
BBIP1, BMP7, COBLL1, DTNB, NUP133, GTF3C2, FUBP3, PPP1CA, FXYD7, CREB1, AQP1, CEP85, IMPG1, TNIP1, B4GALT4, CARMIL1, FOLR1, APOC1, FGF5, CPOX, DICER1, EIF4E2, AIF1, SINHCAF, GABRQ,
COL4A3, NALF1, CLPTM1, NPC1, CCR9, URI1, DRC4, MSH6, STK38, H2BC8, BCLAF1, GRAMD4, CHMP6, ACTG1, ARHGEF4, GNA11, FAM153A, FAM149B1, CHMP1B, STAT1, CDC42EP2, NIPSNAP1, LINC00652, HAUS5, FTCD,
HAVCR1, ATP11A, HS6ST1, TRMT13, CDC40, DPP6, CCN2, DOC2B, GZMM, BAHCC1, ABHD2, BHLHE40, AMACR, ABCA5, TIMM9, ID3, NPR1, NOS3, ASIC2, EIF6, DDIT4, TBX19, ALX3, GRM2, EPO,
CA4, SH3BP5, GTSE1, ATP2C1, CDC42EP4, RFX5, REEP5, CTTN, SMNDC1, DHRS9, RIGI, FASLG, HS3ST1, GABRE, GBP1, JPT2, FKBP4, DDX5, DKK3, CCL5, HNRNPAB, AIP, CFLAR, PRPF18, ARSJ,
AGFG2, FBXO9, NIPSNAP2, DDX6, ALCAM, FHL1, PSMG1, PGGT1B, COMMD8, ATP5F1C, CSH1, AURKA, TCERG1, SPDL1, EED, COLGALT2, EDA, CD163, ATP2B1, IL4R, AKR1B1, CCPG1, PRAF2, EMP1, EXOSC4,
ABCA6, SESN1

Gene set: CPC018 HT29 6H-u-0126-10.0
